# Cyclosporin A_AsPC-1

Organism: Homo sapiens
Source: Harmonizome dataset Tahoe Therapeutics Tahoe 100M Perturbation Atlas
Set type: drug perturbation
Association: gene-drug perturbation associations by differential expression of gene following drug perturbation
Measurement: gene expression by RNA-seq

Cyclosporin A perturbation in AsPC-1 cell line (Tahoe Therapeutics)

Increased expression (100):
FLNB, LAMB3, PLEC, BAIAP2L1, SMURF1, EZR, PABPC1, ITPRID2, EEF2, AKAP12, LAMA4, MYH9, KRT8, LAMC2, MPRIP, EGR1, LOC112694756, ANXA2, LMTK2, PSD3, IGFBP3, ITGB1, KRT18, BHLHE40, ARPC1A,
NDRG1, MBOAT2, LMO7, PTPRF, PTMA, GRB10, ACTG1, SPTBN1, EGFR, ACTN4, SMAD3, MAP4K4, TNIP1, NCOA3, MUC17, FAM107B, NCOR2, SF3B1, TXNRD1, KLF6, UPP1, RCOR1, LRRFIP1, RALGPS2, ARL6IP1,
HNRNPA1, APLP2, EPHA2, DSPP, RAD21, AKAP13, SEMA3B, MXD1, RAB1A, EMP1, VIM, OSBP2, TPM3, ATP2B4, AHNAK2, ABTB2, B2M, ELF3, TMSB10, DIAPH1, CSNK1A1, PPP1R15A, FOSL1, F3, RBM39,
MED15, PPP2R2A, PGK1, HSPA8, SULF2, GPRC5A, ITPR3, ERRFI1, YWHAZ, COL17A1, OXSR1, ARHGAP42, SACK1A, SEMA4B, IGF2BP2, EEF1A1, SLC2A1, KCMF1, APP, SQSTM1, ERGIC1, ARRDC3, OGA, FSCN1, SRRM2

Decreased expression (100):
- RPS2 (ribosomal protein S2)
- ITGA2 (integrin subunit alpha 2)
- GAPDH (glyceraldehyde-3-phosphate dehydrogenase)
- HSP90AA1 (heat shock protein 90 alpha family class A member 1)
- ERO1A (endoplasmic reticulum oxidoreductase 1 alpha)
- STAT1 (signal transducer and activator of transcription 1)
- ZBTB20 (zinc finger and BTB domain containing 20)
- DSTN (destrin, actin depolymerizing factor)
- RPS6 (ribosomal protein S6)
- RTN4 (reticulon 4)
- TNFRSF6B (TNF receptor superfamily member 6b)
- CDCP1 (CUB domain containing protein 1)
- DDX60L (DExD/H-box 60 like)
- FAM3C (FAM3 metabolism regulating signaling molecule C)
- PARP14 (poly(ADP-ribose) polymerase family member 14)
- ANKRD12 (ankyrin repeat domain 12)
- TMEM165 (transmembrane protein 165)
- RPL21 (ribosomal protein L21)
- ATP2B1 (ATPase plasma membrane Ca2+ transporting 1)
- RPL27A (ribosomal protein L27a)
- GOLGA4 (golgin A4)
- HMGA1 (high mobility group AT-hook 1)
- RPL9 (ribosomal protein L9)
- RPS24 (ribosomal protein S24)
- BRIP1 (BRCA1 interacting DNA helicase 1)
- MBD5 (methyl-CpG binding domain protein 5)
- IMMP2L (inner mitochondrial membrane peptidase subunit 2)
- HSPD1 (heat shock protein family D (Hsp60) member 1)
- RPLP1 (ribosomal protein lateral stalk subunit P1)
- ANTXR2 (ANTXR cell adhesion molecule 2)
- BAZ2B (bromodomain adjacent to zinc finger domain 2B)
- SOS1 (SOS Ras/Rac guanine nucleotide exchange factor 1)
- EFNA5 (ephrin A5)
- AP3B1 (adaptor related protein complex 3 subunit beta 1)
- CDK17 (cyclin dependent kinase 17)
- IFI16 (interferon gamma inducible protein 16)
- VPS13B (vacuolar protein sorting 13 homolog B)
- EIF5B (eukaryotic translation initiation factor 5B)
- RPS20 (ribosomal protein S20)
- FTL (ferritin light chain)
- VCAN (versican)
- PHLDA1 (pleckstrin homology like domain family A member 1)
- AVL9 (AVL9 cell migration associated)
- EXT1 (exostosin glycosyltransferase 1)
- DSG2 (desmoglein 2)
- NALF1 (NALCN channel auxiliary factor 1)
- METTL15 (methyltransferase 15, mitochondrial 12S rRNA N4-cytidine)
- ZCCHC7 (zinc finger CCHC-type containing 7)
- UBE2B (ubiquitin conjugating enzyme E2 B)
- RPS28 (ribosomal protein S28)
- ARPC1B (actin related protein 2/3 complex subunit 1B)
- DCBLD2 (discoidin, CUB and LCCL domain containing 2)
- DGKD (diacylglycerol kinase delta)
- RPL39 (ribosomal protein L39)
- PMP22 (peripheral myelin protein 22)
- LRPPRC (leucine rich pentatricopeptide repeat containing)
- ANKIB1 (ankyrin repeat and IBR domain containing 1)
- DLC1 (DLC1 Rho GTPase activating protein)
- IFI44 (interferon induced protein 44)
- UGP2 (UDP-glucose pyrophosphorylase 2)
- SPATS2L (spermatogenesis associated serine rich 2 like)
- NR4A2 (nuclear receptor subfamily 4 group A member 2)
- FBXO28 (F-box protein 28)
- EPSTI1 (epithelial stromal interaction 1)
- NPM1 (nucleophosmin 1)
- RPL28 (ribosomal protein L28)
- SIPA1L1 (signal induced proliferation associated 1 like 1)
- PRELID2 (PRELI domain containing 2)
- TMEM123 (transmembrane protein 123)
- RPLP2 (ribosomal protein lateral stalk subunit P2)
- AK1 (adenylate kinase 1)
- NRIP1 (nuclear receptor interacting protein 1)
- USP53 (ubiquitin specific peptidase 53)
- SCAF11 (SR-related CTD associated factor 11)
- SPIDR (scaffold protein involved in DNA repair)
- PLS3 (plastin 3)
- MAN2A1 (mannosidase alpha class 2A member 1)
- TUBA1B (tubulin alpha 1b)
- COPB2 (coat protein complex I subunit beta 2)
- BIRC2 (baculoviral IAP repeat containing 2)
- CAPZA1 (capping actin protein of muscle Z-line subunit alpha 1)
- VTI1A (vesicle transport through interaction with t-SNAREs 1A)
- FUT8 (fucosyltransferase 8)
- RPL12 (ribosomal protein L12)
- TAS2R14 (taste 2 receptor member 14)
- RPS16 (ribosomal protein S16)
- APPL2 (adaptor protein, phosphotyrosine interacting with PH domain and leucine zipper 2)
- PIK3C2A (phosphatidylinositol-4-phosphate 3-kinase catalytic subunit type 2 alpha)
- CEP170 (centrosomal protein 170)
- U2SURP (U2 snRNP associated SURP domain containing)
- DEK (DEK proto-oncogene)
- ABHD17C (abhydrolase domain containing 17C, depalmitoylase)
- SMC4 (structural maintenance of chromosomes 4)
- SH3BGRL3 (SH3 domain binding glutamate rich protein like 3)
- SAMD9 (sterile alpha motif domain containing 9)
- FAF1 (Fas associated factor 1)
- CRLS1 (cardiolipin synthase 1)
- TASOR2 (transcription activation suppressor family member 2)
- PKP4 (plakophilin 4)
- PAG1 (phosphoprotein membrane anchor with glycosphingolipid microdomains 1)
